# Tet2 KO mouse GSE27816 sample 458

Organism: Mus musculus
Source: Enrichr library Gene Perturbations from GEO
Set type: genes differentially expressed after knockdown, knockout, mutation or overexpression of the named gene
Resource: http://www.ncbi.nlm.nih.gov/geo/

Up-regulated or higher (283):
Mat2a, Fcer1a, Uap1, Akap11, Eef1a1, Mrps30, Cers6, Cd53, Ifitm1, Heatr3, Cd27, GM3601, Prdx2, Tmx4, Ppp1cb, Eif3i, GM19420, Ptges3, Emb, Mrfap1, Ywhae, Mthfd1l, Gnl3, Morf4l1-ps1, Tpm3,
Rpl3, H2-K1, Hmga2-ps1, Cdc25b, Cenpq, Akr1c12, Gja1, Ctu2, Comt, Smim15, Egr1, Urod, Cfap410, Erdr1x, Ptp4a3, Psip1, Adgrg1, LOC100503721, Golga7, Vamp7, Slc25a4, Rpl6, Cpne1, Hebp1, Apobec3,
Utrn, Zfp217, Ap4m1, B830007D08Rik, Coro7, Fiz1, Nemp2, Akr1b1, Rbm48, Tgfbi, Eri1, D2hgdh, Nlrc5, Zranb2, Llph, Suds3, Hnrnpk, Idi1, Polr3gl, H2-Q7, Abcg1, Pdxp, Trit1, Vhl, Ccr2,
Utp4, BC035044, LOC100504128, Dusp6, Ca2, 9430025N12Rik, H2-L, Fbxo11, Lyz1, Eif2s3x, Cd93, Cat, Larp1, F13a1, Prelid3b, Pebp1, Mtrr, Tmub2, Tmem176b, 2810025M15Rik, Rpl36a, Cbx3, Dap3, Snx10, Ywhaz,
Plaat3, Fcer1g, Mak16, Cep170, Selenop, B4galt1, AU020206, Myo18a, Trappc8, Bloc1s2, Fus, Slc49a4, Ptma, Zfp422, H2-T22, Ier3, Pdcd4, Csf1r, Stat1, Ptp4a2, LOC100505173, B2m, Gm19579, Anxa4, Fbxl17,
Lrwd1, Gtf2a2, Tmem71, Rgs18, Coro2a, Fxyd5, Josd1, Ddx3x, Cpa3, Rpl28, Ino80c, Hycc1, Cog3, Cd48, Hmga1b, Borcs5, Gpr171, Gm13430, Mrpl32, Lyrm4, Gm7536, Ehmt1, Dhrs3, Glo1, Mdc1,
Snx17, Acyp1, Ubc, Vim, Calr, Ik, Ehd4, Lyplal1, Eif4b, Atp6v1f, Sgo2a, Acat2, Actr3, Gbp7, Prex1, Pdss2, Ccr1, Ahsp, Clec4a2, Ifi202b, Rpl31-ps12, Rpl31-ps17, Ift140, Snhg8, Dusp1,
Tigd3, Nap1l1, Timmdc1, Vbp1, B4galt7, Smim7, Fos, Eeig2, Cd34, Dpp4, Asf1b, Upf1, Ect2, S100a9, Tet2, Ube3d, Tceal8, Gria3, Osbpl11, Ppia, Zbtb18, Rbak, Nop10, Rnf217, Rps15a,
Tagap1, Lyz2, Ppil1, Prr13, Gm4076, Sumf1, Gm10336, 1600014C10Rik, Ero1a, Rbm45, Tex2, Ifitm3, Trf, Idh1, AU022434, Slc35e3, Gm2223, Ms4a6c, Adgrl4, 1110059G02Rik, Akr1c13, Ncoa5, Itga1, Cep55, Zfp746,
Gdpd3, Gm12191, Pcnt, Brk1, Acot7, Iqgap2, Kdm2b, Map3k1, Aff3, Slc35e2, Crlf2, Dek, Fh1, Myadm, Zfp26, Asah1, H2-Q6, Hnrnpa3, Fabp5, Zfp40, Tyrobp, Morf4l1, Tmem181c-ps, Rps5, Gon4l,
Cln6, BC028528, Slc38a1, Tuba1b, Hsd17b12, Trmt112, Tdg, Lratd2, Dnmt1, Nap1l4, Tusc1, Ubb-ps, Igkv8-30, Tmem184b, Ubald2, Map3k5, Nnt, Spn, Fam13b, Osbpl8, Perp, Cox6b2, Macroh2a1, Gdf3, Xist,
Tmem176a, Ncoa3, S100a10, P2rx7, Vkorc1, Crls1, H6pd, Gltp

Down-regulated or lower (317):
1110059E24Rik, 1700123O20Rik, 2600001M11Rik, 2810427A07Rik, 4930579G24Rik, 5930433N17Rik, 9230111E07Rik, AB124611, Abcb10, Abhd11, Abhd14b, Abitram, Abracl, Acads, Acot13, Acot9, Adcy7, Adgrl2, Adi1, Adprm, Afap1, Aldh9a1, Anxa3, Ap2s1, Arhgap9,
Arhgdib, Arl3, Arl6ip4, Arl6ip5, Atp11b, Atp5mf, Atp5mj, Atp5mk, Atp6v0c, Atp6v1d, Bag6, Banf1, BC031181, BC094435, Bin1, Blmh, Bnip3l, Ca9, Calm3, Ccdc90b, Ccnh, Cd24a, Cd47, Cd81, Cdc123,
Cebpzos, Cercam, Chchd1, Chdh, Chst13, Cinp, Cks2, Cldn25, Clk3, Cmas, Cnn2, Cnn3, Commd9, Cope, Coq7, Cox7a2, Csf2rb2, Csnk2b, Csrnp2, Ctse, Ctsg, Ctsh, Cxcr4, Cyb561d2, Cyb5r4,
Cyba, Cyrib, Cytip, Dazap1, Dbi, Ddx39a, Ddx3y, Dhcr7, Dhx30, Dmkn, Dock9, Dph5, Dstn, Dynll1, Dynlrb1, Dynlt1a, Eci1, Edf1, Efhd2, Eif2s3y, Elob, Elovl5, Entpd4, Esco1, Etfb,
Exosc9, Fam107b, Fcgr3, Fkbp3, Fstl3, G3bp1, Gar1, Gas5, Gdap2, Gga2, Glrx, Cycs, Gm10221, Gm10268, Gm10709, Gm12508, Gm17066, Gm2710, Gm6756, Gm6788, Gm8225, Gng10, Gpi1, Gpx1, Gstm1,
Gtf2f2, H2aj, H2bc13, H2bc21, Hint2, Hmgb1l, Hp, Hpse, Hsd11b1, Hspe1, Ifngr1, Igf2bp2, Il22ra2, Immp1l, Kbtbd4, Kctd10, Lamtor3, Laptm4b, Lgals1, LOC100048552, LOC100503055, LOC100504949, LOC100504952, Lonrf1, Lsm6,
Man1c1, Manba, Manf, Map4k1, Mapkapk3, MARC2, Med21, Med7, Mettl3, Mgam, Micu2, Mief2, Mier3, Mnd1, Mpc1, Mrm3, Mrpl20, Mrpl52, Mrps16, Mrps18c, Mrps24, Mrto4, Ms4a3, Msrb1, Mtap,
Mtm1, Mtmr9, Mxi1, Myl6, Nmi, Nars1, Naxe, Ncf4, Ndufa13, Ndufa5, Ndufb10, Ndufb3, Ndufb7, Ndufs3, Ndufv3, Necap1, Nherf1, Nme2, Noa1, Npm3-ps1, Nsmce1, Nt5c, Oaz1-ps, Olr1, Optn,
Ostc, Park7, Pcna, Pcnp, Pdcd6, Pdf, Pdia4, Pet100, Pf4, Pfdn2, Pfdn5, Pgd, Pglyrp1, Phf13, Phgdh, Poglut1, Poldip3, Pomp, Ppp3ca, Pptc7, Prdm4, Prdx5, Prmt5, Prom1, Prtn3,
Psma3, Psmb5, Psmd14, Psmg1, Ptgr1, Rela, Rhob, Rida, Rnaset2a, Rnf7, Romo1, Rpl14, Rpl18, Rpl18a, Rpl19, Rpl21, Rpl32, Rpl36, Rplp0, Rplp1, Rps2, Rps3a1, Rps6, Rps6ka1, Rps7,
Rps8, Rps9, Rsbn1, Rsph3b, Rsrp1, Rtraf, Ruvbl1, S100a8, Sacm1l, Samm50, Sar1b, Sars1, Sdf2l1, Sec13, Sec61g, Selenoh, Selenow, Serf2, Serpinb1a, Serpine2, Sf3a2, Sgms2, Sirt6, Slc16a1, Slc22a3,
Slc28a2, Slc39a11, Slc75a1, Smarcd2, Smdt1, Snapin, Snhg6, Snrpb, Snrpf, Snx5, Spata13, Spcs3, Srgn, Srp9, Supt16, Surf4, Syce2, Taf5, Taf9, Taf9-ps, Taldo1, Tial1, Tifab, Timm23, Tmem18,
Tmem234, Tmem256, Tmem86a, Tmem97, Tmsb4x, Tprg1l, Trem3, Trim25, Trnau1ap, U2af1, Ubxn1, Uchl3, Ufc1, Xtbd1, Ypel5, Zbtb22, Znhit1

Study: GSE27816
